Gene set: MCF7 PD98059 1ΜM 24H
Species: Homo sapiens
Database: Enrichr library Sciplex Drug Perturbation Signatures 2025
Set type: genes differentially expressed after treatment with a drug or compound
Resource: https://jaspar.elixir.no/

Up-regulated or higher (498):
AAK1, ABCA12, ABHD2, ABL2, ADAMTS19, ADGRA3, ADGRG6, ADGRV1, ADPGK, AFF4, AGR2, AKAP9, AKIRIN1, AKR1B10, ANKFY1, ANKRD11, ANKRD13C, ANKRD26, ANKRD28, ANKRD52, API5, AREG, ARFGEF2, ARHGAP5, ARHGEF12,
ARL8B, ARRDC3, ARTN, ATAD2B, ATMIN, ATP2C1, ATP5F1E, ATP5MC2, ATP6V1G1, ATP9B, ATRX, ATXN10, ATXN7, BCAS1, BDP1, BICD1, BLCAP, BOD1L1, BPTF, BRD10, BRD4, BTBD3, CALM1, CALM2, CAMK1D,
CANX, CAP1, CAPN9, CBX3, CBX5, CCDC170, CCDC6, CCND1, CCNK, CCNL1, CCSER2, CCT5, CD63, CDC42SE2, CDH18, CDIPT, CDK19, CDPF1, CDV3, CERS6, CERT1, CHD1, CHD8, CHRNA5, CHST15,
CLIP1, CLOCK, CLTC, CMBL, CNOT4, COG4, COG7, COL4A5, COL4A6, COMMD10, CSDE1, CSNK1A1, CSNK1D, CSTB, CTCF, CTNND2, CTTN, CUL4A, CUTA, CXXC5, DCAF7, DCXR, DDX59, DDX6, DEK,
DFFA, DHX29, DHX36, DIP2A, DIS3L2, DMWD, DNAJC15, DNAJC3, DNM2, DOK7, DPH6, DSPP, DYRK1A, EEF1B2, EEF2, EEIG2, EFCAB14, EIF4G1, EIF5, EIF5B, ELP4, ENAH, EP300, EPB41L1, EPHA4,
ERBB3, ERC2, ERICH1, ERMP1, ERRFI1, FAF2, FAM120A, FARS2, FBXL18, FBXO22, FBXO9, FOXA1, FOXK2, FOXN3, FOXP1, FTH1, FUT8, GATA3, GATC, GDI2, GLCCI1, GLO1, GNAS, GOLGA2, GOLGB1,
GPS2, GRB2, GREB1, GSK3B, GTF2H3, H3-3B, HDAC8, HDGF, HEATR6, HERC1, HIP1, HIVEP3, HMCN1, HMGB1, HMGN1, HNRNPC, HNRNPUL1, HS6ST3, HSP90AA1, HSP90AB1, HSP90B1, HSPH1, ILRUN, INTS7, IRF2BPL,
IRS1, ISG20L2, JAK1, JARID2, KAT6B, KAZN, KCTD20, KDELR1, KDM4C, KDM5A, KDM5B, KIAA1328, KIDINS220, KIF13B, KIF20B, KIF21A, KIF5B, KMT2A, KMT2C, KMT2E, KNOP1, KPNA4, KPNB1, KRT19, KTN1,
LAMA5, LARP1, LARP4, LARP4B, LARS2, LGALS12, LGALS3, LMBRD1, LNPEP, LOC112694756, LRP1B, LRRC58, LYRM2, MACF1, MAP3K2, MAP3K20, MAPK1IP1L, MAPK9, MBD5, MCCC2, MED13L, MGMT, MLEC, MLXIP, MOK,
MORF4L2, MREG, MRPL13, MRPS18B, MSI2, MTDH, MTSS1, MYO5C, MYO6, NBEA, NCOA1, NFATC3, NHERF1, NONO, NOP53, NOP58, NQO1, NR2F2, NRCAM, NRIP1, NSMAF, NUCKS1, NUDCD1, NUMB, NUP62,
ORAI2, OSBPL9, PABPC1, PAPOLA, PARD6B, PBRM1, PCED1B, PCM1, PCNX1, PCYOX1, PDCD11, PDIA3, PDIA4, PDS5B, PEBP1, PGM2L1, PGPEP1, PGR, PGRMC1, PHF14, PHF20, PHF3, PHIP, PHLDA3, PHPT1,
PIK3R1, PITPNC1, PKM, PLEC, PLEKHA5, PLEKHA8, PLK1, PLK2, PPDPF, PPIL4, PPP1R15B, PPP2R2C, PPP3CA, PRDX1, PRKAR1A, PRKDC, PRLR, PROC, PRP4K, PRPF4, PRR14L, PRRC2C, PSMB5, PSMD2, PSMD5,
PSMD6, PSME1, PSPC1, PTBP3, PTGR1, PTMA, PTPRA, PTPRF, PUF60, QKI, RAB22A, RAB35, RABEP1, RAD21, RANBP2, RARS1, RASSF8, RB1, RBM25, RBPMS, RERG, REST, REXO2, RHBDD1, RHOBTB3,
RIC1, RMND1, RNF130, RNF216, ROBO1, ROCK1, RPL12, RPL13A, RPL15, RPL18, RPL23, RPL23A, RPL27, RPL4, RPL5, RPL6, RPL7A, RPL7L1, RPL8, RPLP0, RPN1, RPN2, RPS15A, RPS2, RPS20,
RPS23, RPS3, RPS4X, RPS6, RPS7, RPS8, RPSA, RSL24D1, RXRA, S100A11, SCAF11, SCAPER, SEC24B, SEC62, SEC63, SECISBP2, SECISBP2L, SEPTIN7, SEPTIN9, SERBP1, SERPINA2, SERPINE1, SESN3, SET, SF3B1,
SFSWAP, SGCG, SH3BGRL, SIDT1, SIVA1, SLC2A1, SLC31A1, SLC38A1, SLC39A6, SLC43A2, SLIT2, SLTM, SMARCC1, SNX29, SNX5, SOS2, SOX4, SPIDR, SPIRE1, SPPL2A, SPRED2, SREBF1, SREBF2, SRP14, SRP72,
SRRM2, SRSF11, ST8SIA4, STIL, STIP1, STK39, STMP1, SUCO, SULF2, SYNCRIP, SYT7, TAC4, TAOK1, TAOK3, TCEAL4, TCF7L1, TFF1, THBS1, THOC7, THRAP3, TIAM1, TJP1, TK1, TLN1, TMED10,
TMEM117, TMEM183A, TMEM184C, TMEM192, TMSB4X, TNFRSF12A, TNRC6A, TOR3A, TPI1, TPR, TPT1, TRAM2, TRAPPC9, TRIM37, TRIM56, TRIO, TRIP11, TRMT112, TRPC4AP, TRPS1, TSC22D1, TSC22D2, TTC3, TUBB, TUBGCP2,
TXN2, TXNIP, TYSND1, U2SURP, UBE3C, UBL4A, UBTF, UBXN4, UCP2, UGCG, UGDH, URI1, USP47, VCP, VPS54, VPS72, WASF2, WDR20, WDR5, WDR6, WDR82, WWP1, XBP1, XIAP, XPO1,
XRN1, YME1L1, YWHAB, YWHAE, YWHAG, YY1, ZBTB38, ZC3H13, ZCCHC7, ZFC3H1, ZFP36L2, ZHX2, ZKSCAN1, ZMYND8, ZNF106, ZNF107, ZNF148, ZNF217, ZNF251, ZNF346, ZNF609, ZNF644, ZNF75D

Down-regulated or lower (498):
MECP2, GALNTL6, RPS21, NF2, LTO1, PRCC, DENND1B, NCOA3, TGFBRAP1, ZDHHC20, KYNU, TNPO2, CLDN4, PARD3, SETX, CENPX, NOL4L, SPAG9, RASSF3, NRDE2, KIF24, TAF7, HAT1, P4HB, SLF2,
KDM3B, PRIM2, MIPOL1, USP14, ELOF1, CALCR, CMYA5, HERC4, NUFIP2, UNK, CCND3, BCAS3, GNB1, JMJD1C, PITPNB, TOP6BL, SPTSSB, RPL39, NINL, BMPR2, PAFAH1B1, UBE2D2, AURKA, PPM1E, MAP7,
DNAJC1, SPTLC1, LDLRAD4, SUPT6H, SLC39A11, SRPK1, UBXN2A, PEAK1, KDELR2, LMBR1, CEP350, EIF2AK2, SPAG1, EHMT1, SMC4, SRPK2, MACROH2A1, PRKRIP1, MED12L, CFDP1, PHGDH, CDC27, ASCC1, CACNA1C, TRIM33,
VPS53, MMS19, NPEPPS, ESR1, KIAA1549, RAD9A, GARRE1, CBX1, SIAH2, AGAP1, USP37, TUSC3, DLG1, TAF15, MAP4K3, DNAJB6, NDFIP1, STK24, NMD3, ZSWIM6, FBP1, RELL1, MRPL41, ELMOD3, NPRL3,
FANCA, PRKG1, RAB10, ZFHX3, GATAD2A, KPNA6, SCAMP2, SEC61A1, NHSL1, RTN3, ACTN4, VKORC1L1, AUP1, RYK, HDHD3, TRIM24, NAA15, CNNM3, TRRAP, DPY19L4, VMP1, PBX3, ATP5MG, NOTCH2, NPAS3,
CALR, ZSWIM5, ABAT, PACS1, SPOP, PIEZO1, WDPCP, PDXK, RIOK3, SERP1, TTF2, ZNF280C, TBC1D9, RPLP1, ARHGDIA, ACYP2, KANSL1, CNNM4, DOCK1, SCAMP3, NCKAP5, YWHAZ, POLA2, UVRAG, FBXL17,
HELZ2, SASH1, PACSIN2, CLSTN1, RNF213, MKLN1, DCAF10, CMIP, AHCYL2, SLC38A10, PPP2R5C, PPP3CB, BRIP1, HSPB1, ADCY9, FAM177A1, ST6GALNAC2, OGG1, NCOR1, PBX1, OSTF1, ST8SIA6, PGRMC2, PEMT, TAF12,
SKP1, NALF1, ANXA2, ARMH3, SYNGR2, SCD, SCLT1, LMAN2L, RPS6KB1, CRTC3, RNASE3, TOM1L2, CDYL, RAB6A, ASPM, TTC6, SLC7A2, ARID4B, DOCK8, MAP4, RPS9, EPC1, FNDC3B, MBOAT1, PRKAR1B,
CREBBP, ING5, HIPK2, ATP2B1, TSEN2, IFI6, BUB1, HACD2, TCF7L2, FZR1, VTI1A, NBAS, PPM1H, ZNF780B, SPINT2, HERC2, SIK3, SKA2, CLDN3, EPB41, VPS13B, CNOT1, BCL2L13, SDK1, ASCC2,
CADPS2, KPNA2, MIS18BP1, GPHN, YLPM1, ATIC, KIF13A, CPA6, EMSY, RSU1, RBM39, NCAM2, PCBD2, ABTB2, VCL, SATB2, PDZRN3, FGF12, ZCCHC10, KSR2, CNKSR3, USP11, VPS28, SRGAP1, VSIG10,
DNMT1, TLK1, DHX34, EPCAM, ZCCHC14, DPEP2, ATG7, RGS3, ATP6V0A2, LETMD1, PPP1R14B, TEAD3, MYL6, CDT1, UQCRC1, DIP2C, CCNF, TMEM87B, FRMD5, TNK2, PTGES3, UBAP2, S100A10, SLC9A1, NTAQ1,
ARID1B, ZNF770, PRC1, TPD52L1, RNGTT, DNAJC6, RNF24, GPR137C, DBF4, MYH14, PUS7, BBX, FBXW8, UBR2, LARGE1, AHCTF1, ITPK1, CLASP1, GPRC5A, CCT7, SHROOM3, PRR11, RAB11FIP3, CUX1, ZRANB3,
ANKRD17, TRPM7, NARS2, XPO5, ZNF785, FANCI, ARHGEF10L, SLC7A5, UBE4B, TAF2, BSG, DYNC1LI2, ZMYM2, CELSR2, SIPA1L3, ABCA2, GSE1, TNRC18, TGFB2, RPL27A, TUBD1, MRTFA, UBE2B, R3HDM2, APPBP2,
TNPO1, SMURF1, PIP5K1A, RNF38, ORC4, PRMT2, PLXDC2, LRSAM1, SLC3A2, ARMH4, COX5A, ATP6V0A1, CLASP2, SLC25A30, THSD4, TLK2, SCFD1, MLPH, TTLL10, UBR4, PALLD, IGF1R, PUM1, TMOD3, GPATCH8,
TSPAN14, HERC6, TACR1, COPB2, RASAL2, SLC27A4, TIAM2, FASN, ADCY1, ZFAND6, RPS11, RPL30, CADM1, NR6A1, BMP7, RNASE12, EVL, PRKCE, ARHGAP11B, TOMM20, SYTL2, NUCB1, EPS15L1, MKI67, TOM1L1,
CLPTM1, SFMBT1, ABCA5, ENO1, KIAA1671, MARCHF1, MACROD2, CSNK2A2, GPC6, PTPRK, LGR4, MDM2, WWOX, HPRT1, ZNF567, RETREG1, SND1, CYRIB, ZDHHC12, PRKD2, PPRC1, KIF2A, LURAP1L, RERE, ITGB1BP1,
PTPN3, ATG5, NIPAL2, CSTPP1, FZD9, RNF115, EYA3, SURF1, RABEP2, PPM1D, SDHB, ABHD17C, HEXB, SEC31A, RC3H2, SAMD4A, DOP1B, USP15, NSD2, SERINC5, SCAP, HECW2, ACSL3, BICDL1, GNAI3,
PRRC2B, THRB, PPP2R5E, DENND1A, H2AZ2, RPS25, PIGL, RNF168, DLG5, FXYD3, CD81, ACBD6, CTSD, HBP1, ZFR, ANKS1A, DNAJC22, ESYT2, FARSB, FAM120B, DHDDS, RPS24, SYT10, DNASE1, HMOX2,
LRP6, CLTA, BCAS4, ASH1L, FAM174B, FANCD2, HUWE1, LDLR, LPGAT1, ATP8B1, FLNB, PRKCI, GFRA1, ARPP19, CEP128, DPM1, SPCS1, MZT2B, PHB2, KMT5B, ZFYVE28, ATP9A, YEATS2, TPM4, GLRA3,
IGFBP4, TENM3, MLLT10, PTRH2, SPTBN1, ELF2, KRT8, SCUBE2, RPS29, MAML3, FER, ERG28, NFAT5, DCTN4, MAST2, LGALS3BP, DCDC2, NAV1, POGZ, TAMM41, MTCL2, TACC3, MECOM
